Organism: Homo sapiens
Source: Enrichr library LINCS L1000 Chem Pert
Set type: genes differentially expressed after treatment with a drug or compound
Resource: https://clue.io/

Up-regulated or higher (9):
INPP1, HNRNPH2, CASP6, CRYGC, PPIL2, PHGDH, BNIP3L, ASIC2, CRY2

Down-regulated or lower (14):
ZNF33B, MARS1, HBB, CEP97, BNC2, DCSTAMP, BMAL1, HMOX1, APEH, COCH, PTPRC, FKBP14, GABPB1, ZNF83

Gene set: CPC008 VCAP 6H-ncgc00167100-01-10.0
